tropicamide-4280
Homo sapiens, Harmonizome dataset CMAP Signatures of Differentially Expressed Genes for Small Molecules

Set type: small molecule perturbation
Association: gene-small molecule associations by differential expression of gene following small molecule perturbation
Measurement: gene expression by microarray

Increased expression (99):
- AADAC (arylacetamide deacetylase)
- ACSM3 (acyl-CoA synthetase medium chain family member 3)
- ADAMTS13 (ADAM metallopeptidase with thrombospondin type 1 motif 13)
- AHNAK (AHNAK nucleoprotein)
- AMACR (alpha-methylacyl-CoA racemase)
- ARHGEF17 (Rho guanine nucleotide exchange factor 17)
- BBC3 (BCL2 binding component 3)
- BMP1 (bone morphogenetic protein 1)
- BMPR1B (bone morphogenetic protein receptor type 1B)
- CACNB1 (calcium voltage-gated channel auxiliary subunit beta 1)
- CCDC40 (coiled-coil domain 40 molecular ruler complex subunit)
- CD2 (CD2 molecule)
- CHODL (chondrolectin)
- CLCA1 (chloride channel accessory 1)
- CLPS (colipase)
- CRTC1 (CREB regulated transcription coactivator 1)
- CTNND2 (catenin delta 2)
- CTSS (cathepsin S)
- DCT (dopachrome tautomerase)
- DDN (dendrin)
- DLX2 (distal-less homeobox 2)
- DMWD (DM1 locus, WD repeat containing)
- DNAAF1 (dynein axonemal assembly factor 1)
- DOK4 (docking protein 4)
- DUSP1 (dual specificity phosphatase 1)
- EDRF1 (erythroid differentiation regulatory factor 1)
- EFNB3 (ephrin B3)
- EPM2A (EPM2A glucan phosphatase, laforin)
- FGF5 (fibroblast growth factor 5)
- FKBP5 (FKBP prolyl isomerase 5)
- FLI1 (Fli-1 proto-oncogene, ETS transcription factor)
- FOXRED2 (FAD dependent oxidoreductase domain containing 2)
- FRMD1 (FERM domain containing 1)
- FUBP1 (far upstream element binding protein 1)
- GAL3ST4 (galactose-3-O-sulfotransferase 4)
- GDF2 (growth differentiation factor 2)
- GNG4 (G protein subunit gamma 4)
- GNRH1 (gonadotropin releasing hormone 1)
- H2AC15 (H2A clustered histone 15)
- ID2B (inhibitor of DNA binding 2B (pseudogene))
- IL1RAP (interleukin 1 receptor accessory protein)
- ING1 (inhibitor of growth family member 1)
- KIAA0509
- KIR2DL5A (killer cell immunoglobulin like receptor, two Ig domains and long cytoplasmic tail 5A)
- KRT32 (keratin 32)
- KRT86 (keratin 86)
- KRTAP9-9 (keratin associated protein 9-9)
- LARGE1 (LARGE xylosyl- and glucuronyltransferase 1)
- LRP1 (LDL receptor related protein 1)
- MAPK14 (mitogen-activated protein kinase 14)
- MEGF6 (multiple EGF like domains 6)
- MRC2 (mannose receptor C-type 2)
- MRNIP (MRN complex interacting protein)
- MST1L (macrophage stimulating 1 like (pseudogene))
- NEK9 (NIMA related kinase 9)
- NR6A1 (nuclear receptor subfamily 6 group A member 1)
- NUDT7 (nudix hydrolase 7)
- OR1F1 (olfactory receptor family 1 subfamily F member 1)
- P2RY6 (pyrimidinergic receptor P2Y6)
- PHEX (phosphate regulating endopeptidase X-linked)
- PIGR (polymeric immunoglobulin receptor)
- PKN2 (protein kinase N2)
- PKP3 (plakophilin 3)
- PRDM14 (PR/SET domain 14)
- PRKACA (protein kinase cAMP-activated catalytic subunit alpha)
- PRSS53 (serine protease 53)
- PSTPIP2 (proline-serine-threonine phosphatase interacting protein 2)
- PYHIN1 (pyrin and HIN domain family member 1)
- RAB40AL (RAB40A like)
- RAB6B (RAB6B, member RAS oncogene family)
- RABEP1 (rabaptin, RAB GTPase binding effector protein 1)
- RANBP3 (RAN binding protein 3)
- RAPGEFL1 (Rap guanine nucleotide exchange factor like 1)
- RASGRF1 (Ras protein specific guanine nucleotide releasing factor 1)
- RGS4 (regulator of G protein signaling 4)
- RIBC2 (RIB43A domain with coiled-coils 2)
- RNGTT (RNA guanylyltransferase and 5'-phosphatase)
- RRN3P1 (RRN3 pseudogene 1)
- SAYSD1 (SAYSVFN motif domain containing 1)
- SCNN1A (sodium channel epithelial 1 subunit alpha)
- SEMA3G (semaphorin 3G)
- SLC12A4 (solute carrier family 12 member 4)
- SLC1A1 (solute carrier family 1 member 1)
- SMPX (small muscle protein X-linked)
- SOCS3 (suppressor of cytokine signaling 3)
- SPEF1 (sperm flagellar and cilia associated 1)
- SPTBN1 (spectrin beta, non-erythrocytic 1)
- STS (steroid sulfatase)
- SUGP1 (SURP and G-patch domain containing 1)
- TGFBR2 (transforming growth factor beta receptor 2)
- TPM3 (tropomyosin 3)
- TRIM29 (tripartite motif containing 29)
- TRPC5 (transient receptor potential cation channel subfamily C member 5)
- TTLL1 (TTL family tubulin polyglutamylase complex subunit L1)
- UMOD (uromodulin)
- VCL (vinculin)
- WNT16 (Wnt family member 16)
- ZNF710 (zinc finger protein 710)
- ZSCAN18 (zinc finger and SCAN domain containing 18)

Decreased expression (97):
ABHD8, ACSS3, ALPK1, ARHGAP24, ARL14, ASPSCR1, ATF7IP2, BNC1, CA11, CA9, CBL, CCDC186, CCDC71, CDK3, CINP, CLDN11, CLSPN, CORO1A, CRADD, DBNDD1, DDX6, DEPDC1, EEF2KMT, EN2, ENTPD5,
ERCC5, FANCF, FOXN2, FURIN, GATC, GDPD3, GK3, GMPR, GRAMD1C, H1-3, H1-4, H1-6, H2AC13, H3C1, H4C3, HERC6, HOXC8, IDI2-AS1, IFI6, IL7R, IQSEC2, ITIH2, KIF5C, KLF3, KLHL25,
KLHL36, LINC00216, LOC100286895, LYL1, MGAT4A, MYO1F, NAA80, NFAT5, NOL10, NSUN6, ODAD2, PLEKHF1, PRELID3A, PROX1, PTPRU, PWAR5, RASSF8, RBM42, RFX7, RPA4, RPL10L, SEMA4D, SETD1A, SLC12A8, SLC46A3,
SMAD5, SMG1, SMPD2, SNORA21, SOX21, SPIN1, SUZ12P1, TAGLN3, TIAM2, TMEM183A, TMEM209, TOM1, TRIM21, TUBA4B, USB1, USP20, WFDC2, WWC2, YIPF1, YPEL1, ZBTB3, ZNF528
